Organism: Homo sapiens
Source: Harmonizome dataset Tahoe Therapeutics Tahoe 100M Perturbation Atlas
Set type: drug perturbation
Association: gene-drug perturbation associations by differential expression of gene following drug perturbation
Measurement: gene expression by RNA-seq

Increased expression (100):
IGFBP3, LAMB3, RACK1, FTH1, NDRG1, FUT8, MYH9, F3, EEF2, EZR, RPL23, HSP90AB1, RBPJ, GPRC5A, PPP1R15A, ENO1, YBX1, PGK1, AHNAK2, FLNA, HNRNPA2B1, FLNB, TNFAIP2, CALR, B2M,
SF3B1, G0S2, ITGB1, PLEC, STC2, NUP58, LASP1, SPTBN1, MMP7, BCAT1, SLC2A1, SEMA4B, MAP4K4, GRB10, AKAP12, ERO1A, HLA-C, CCNY, TRIO, HUWE1, HNRNPU, HLA-A, DSPP, B4GALT4, PTTG1IP,
VEGFA, TMSB10, NPEPPS, ACTN4, HSPA8, HNRNPA1, HDLBP, LOC112694756, CTNNA1, HNRNPC, ITGA3, TNIP1, ADAM9, SERF2, TMSB4X, NPTN, RPL35A, RPS4X, TMBIM6, BIRC3, RPL3, RAB6A, HILPDA, SOD2, DYNC1H1,
GNPDA1, NIBAN2, ESYT2, GBP2, LPP, KDM5B, PADI1, UBA6, HNRNPH1, ANKRD11, CCNL1, KLF7, ZMIZ1, DAPK1, JUP, PRPF38B, TMED2, MCL1, FAT1, HSPG2, FGD6, HSPD1, BZW1, TPM3, RAI1

Decreased expression (100):
- GAPDH (glyceraldehyde-3-phosphate dehydrogenase)
- MT2A (metallothionein 2A)
- ASPH (aspartate beta-hydroxylase)
- ITGA2 (integrin subunit alpha 2)
- CDCP1 (CUB domain containing protein 1)
- NAMPT (nicotinamide phosphoribosyltransferase)
- DCBLD2 (discoidin, CUB and LCCL domain containing 2)
- DSG2 (desmoglein 2)
- BRD2 (bromodomain containing 2)
- RPS2 (ribosomal protein S2)
- HSP90B1 (heat shock protein 90 beta family member 1)
- TFPI (tissue factor pathway inhibitor)
- ARHGAP5 (Rho GTPase activating protein 5)
- EIF1 (eukaryotic translation initiation factor 1)
- ERRFI1 (ERBB receptor feedback inhibitor 1)
- WWTR1 (WW domain containing transcription regulator 1)
- FAM3C (FAM3 metabolism regulating signaling molecule C)
- ZSWIM6 (zinc finger SWIM-type containing 6)
- ALCAM (activated leukocyte cell adhesion molecule)
- CD55 (CD55 molecule (Cromer blood group))
- CTNND1 (catenin delta 1)
- SYNRG (synergin gamma)
- HLA-B (major histocompatibility complex, class I, B)
- PTMA (prothymosin alpha)
- PTPN14 (protein tyrosine phosphatase non-receptor type 14)
- RTN4 (reticulon 4)
- NPM1 (nucleophosmin 1)
- COXFA4L3 (cytochrome c oxidase associated subunit FA4L3)
- FNDC3B (fibronectin type III domain containing 3B)
- ANXA2 (annexin A2)
- MINDY2 (MINDY lysine 48 deubiquitinase 2)
- NABP1 (nucleic acid binding protein 1)
- MYO1E (myosin IE)
- NRIP1 (nuclear receptor interacting protein 1)
- APOL1 (apolipoprotein L1)
- IFI16 (interferon gamma inducible protein 16)
- NUMB (NUMB endocytic adaptor protein)
- DSCAM (DS cell adhesion molecule)
- MT1X (metallothionein 1X)
- IFIT3 (interferon induced protein with tetratricopeptide repeats 3)
- STAT1 (signal transducer and activator of transcription 1)
- RPS6 (ribosomal protein S6)
- ARIH1 (ariadne RBR E3 ubiquitin protein ligase 1)
- DOCK5 (dedicator of cytokinesis 5)
- TXNIP (thioredoxin interacting protein)
- ADAM28 (ADAM metallopeptidase domain 28)
- CD2AP (CD2 associated protein)
- FNIP1 (folliculin interacting protein 1)
- PITPNC1 (phosphatidylinositol transfer protein cytoplasmic 1)
- HIVEP2 (HIVEP zinc finger 2)
- EFNA5 (ephrin A5)
- TMEM165 (transmembrane protein 165)
- PKM (pyruvate kinase M1/2)
- SPATS2L (spermatogenesis associated serine rich 2 like)
- IL6ST (interleukin 6 cytokine family signal transducer)
- MBNL1 (muscleblind like splicing regulator 1)
- RPS24 (ribosomal protein S24)
- S100A10 (S100 calcium binding protein A10)
- ASH1L (ASH1 like histone lysine methyltransferase)
- RPL19 (ribosomal protein L19)
- CCNI (cyclin I)
- RPS29 (ribosomal protein S29)
- GCC2 (GRIP and coiled-coil domain containing 2)
- JAK1 (Janus kinase 1)
- IFIT2 (interferon induced protein with tetratricopeptide repeats 2)
- JMJD1C (jumonji domain containing 1C)
- IER3 (immediate early response 3)
- CSTB (cystatin B)
- LAMA4 (laminin subunit alpha 4)
- MX2 (MX dynamin like GTPase 2)
- STAU1 (staufen double-stranded RNA binding protein 1)
- AP2B1 (adaptor related protein complex 2 subunit beta 1)
- PMP22 (peripheral myelin protein 22)
- BICC1 (BicC family RNA binding protein 1)
- AREG (amphiregulin)
- TFPI2 (tissue factor pathway inhibitor 2)
- ZBTB20 (zinc finger and BTB domain containing 20)
- TBC1D8 (TBC1 domain family member 8)
- GLRX (glutaredoxin)
- LAMB1 (laminin subunit beta 1)
- GOLM2 (golgi membrane protein 2)
- WDR26 (WD repeat domain 26)
- USP53 (ubiquitin specific peptidase 53)
- AKAP13 (A-kinase anchoring protein 13)
- ANO6 (anoctamin 6)
- GOLGB1 (golgin B1)
- PLAUR (plasminogen activator, urokinase receptor)
- CPEB4 (cytoplasmic polyadenylation element binding protein 4)
- SUCO (SUN domain containing ossification factor)
- FAM107B (family with sequence similarity 107 member B)
- ACTG1 (actin gamma 1)
- ANKRD17 (ankyrin repeat domain 17)
- RPL28 (ribosomal protein L28)
- MAP4K3 (mitogen-activated protein kinase kinase kinase kinase 3)
- SLC25A37 (solute carrier family 25 member 37)
- RPS21 (ribosomal protein S21)
- STRN3 (striatin 3)
- NFKBIA (NFKB inhibitor alpha)
- OSMR (oncostatin M receptor)
- UGDH (UDP-glucose 6-dehydrogenase)

Gene list: Levobupivacaine (hydrochloride)_CFPAC-1
Levobupivacaine (hydrochloride) perturbation in CFPAC-1 cell line (Tahoe Therapeutics)
